# LJP005 A375 24H-NVP-BEZ235-3.33

Organism: Homo sapiens
Source: Enrichr library LINCS L1000 Chem Pert
Set type: genes differentially expressed after treatment with a drug or compound
Resource: https://clue.io/

Up-regulated or higher (112):
- ABCC3 (ATP binding cassette subfamily C member 3)
- ADPRM (ADP-ribose/CDP-alcohol diphosphatase, manganese dependent)
- AHNAK2 (AHNAK nucleoprotein 2)
- AKT3 (AKT serine/threonine kinase 3)
- ASAH1 (N-acylsphingosine amidohydrolase 1)
- ASS1 (argininosuccinate synthase 1)
- ATF4 (activating transcription factor 4)
- ATIC (5-aminoimidazole-4-carboxamide ribonucleotide formyltransferase/IMP cyclohydrolase)
- C6orf62 (chromosome 6 open reading frame 62)
- CCN3 (cellular communication network factor 3)
- CCNB1IP1 (cyclin B1 interacting protein 1)
- CD55 (CD55 molecule (Cromer blood group))
- CDK19 (cyclin dependent kinase 19)
- CDK7 (cyclin dependent kinase 7)
- CELF2 (CUGBP Elav-like family member 2)
- CSNK2A2 (casein kinase 2 alpha 2)
- CYBRD1 (cytochrome b reductase 1)
- DMD (dystrophin)
- DNAJB2 (DnaJ heat shock protein family (Hsp40) member B2)
- EEF1D (eukaryotic translation elongation factor 1 delta)
- EIF2S3 (eukaryotic translation initiation factor 2 subunit gamma)
- EIF3F (eukaryotic translation initiation factor 3 subunit F)
- EIF3G (eukaryotic translation initiation factor 3 subunit G)
- EIF3M (eukaryotic translation initiation factor 3 subunit M)
- EIF4B (eukaryotic translation initiation factor 4B)
- EPS8 (EGFR pathway substrate 8, signaling adaptor)
- ERCC1 (ERCC excision repair 1, endonuclease non-catalytic subunit)
- ETHE1 (ETHE1 persulfide dioxygenase)
- GATAD1 (GATA zinc finger domain containing 1)
- GOLGA4 (golgin A4)
- GOLGA8B (golgin A8 family member B)
- GPA33 (glycoprotein A33)
- GPR137B (G protein-coupled receptor 137B)
- GSDMB (gasdermin B)
- H2AC25 (H2A clustered histone 25)
- HDAC9 (histone deacetylase 9)
- HERC6 (HECT and RLD domain containing E3 ubiquitin protein ligase family member 6)
- HOOK2 (hook microtubule tethering protein 2)
- IFI44L (interferon induced protein 44 like)
- IFI6 (interferon alpha inducible protein 6)
- IGBP1 (immunoglobulin binding protein 1)
- IMPDH2 (inosine monophosphate dehydrogenase 2)
- IRS2 (insulin receptor substrate 2)
- ITPR3 (inositol 1,4,5-trisphosphate receptor type 3)
- KLF5 (KLF transcription factor 5)
- LETMD1 (LETM1 domain containing 1)
- LGR5 (leucine rich repeat containing G protein-coupled receptor 5)
- LINC00342 (long independently transcribed non-coding RNA 342)
- LOC100507619
- LONP2 (lon peptidase 2, peroxisomal)
- LPIN1 (lipin 1)
- LRPPRC (leucine rich pentatricopeptide repeat containing)
- MAB21L1 (mab-21 like 1)
- MAFF (MAF bZIP transcription factor F)
- MET (MET proto-oncogene, receptor tyrosine kinase)
- MFAP5 (microfibril associated protein 5)
- MGLL (monoglyceride lipase)
- MSLN (mesothelin)
- MX1 (MX dynamin like GTPase 1)
- MXI1 (MAX interactor 1, dimerization protein)
- N4BP2L2 (NEDD4 binding protein 2 like 2)
- NEAT1 (nuclear paraspeckle assembly transcript 1)
- NMRK1 (nicotinamide riboside kinase 1)
- NOP53 (NOP53 ribosome biogenesis factor)
- NPC1 (NPC intracellular cholesterol transporter 1)
- NPDC1 (neural proliferation, differentiation and control 1)
- NPM1 (nucleophosmin 1)
- NUPR1 (nuclear protein 1, transcriptional regulator)
- OGT (O-linked N-acetylglucosamine (GlcNAc) transferase)
- PABPC4 (poly(A) binding protein cytoplasmic 4)
- PDE4DIP (phosphodiesterase 4D interacting protein)
- PEX11A (peroxisomal biogenesis factor 11 alpha)
- PGLS (6-phosphogluconolactonase)
- PLCB4 (phospholipase C beta 4)
- PLEKHM1 (pleckstrin homology and RUN domain containing M1)
- POLR1D (RNA polymerase I and III subunit D)
- PTEN (phosphatase and tensin homolog)
- PTGER2 (prostaglandin E receptor 2)
- PYGB (glycogen phosphorylase B)
- QARS
- RGS10 (regulator of G protein signaling 10)
- RPL14 (ribosomal protein L14)
- RPL22 (ribosomal protein L22)
- RPL28 (ribosomal protein L28)
- RPL31 (ribosomal protein L31)
- RPL36 (ribosomal protein L36)
- RPL4 (ribosomal protein L4)
- RPS2 (ribosomal protein S2)
- RPS9 (ribosomal protein S9)
- RSL1D1 (ribosomal L1 domain containing 1)
- RUFY2 (RUN and FYVE domain containing 2)
- SLC1A4 (solute carrier family 1 member 4)
- SLC6A15 (solute carrier family 6 member 15)
- SNHG32 (small nucleolar RNA host gene 32)
- SQSTM1 (sequestosome 1)
- STK10 (serine/threonine kinase 10)
- SUCLG2 (succinate-CoA ligase GDP-forming subunit beta)
- TFPI2 (tissue factor pathway inhibitor 2)
- THG1L (tRNA-histidine guanylyltransferase 1 like)
- TM4SF1 (transmembrane 4 L six family member 1)
- TNFRSF14 (TNF receptor superfamily member 14)
- TOM1L1 (target of myb1 like 1 membrane trafficking protein)
- TOMM20 (translocase of outer mitochondrial membrane 20)
- TSPO (translocator protein)
- USE1 (unconventional SNARE in the ER 1)
- UTP14A (UTP14A small subunit processome component)
- VPS51 (VPS51 subunit of GARP complex)
- WDR45 (WD repeat domain 45)
- ZNF277 (zinc finger protein 277)
- ZNF586 (zinc finger protein 586)
- ZNF91 (zinc finger protein 91)
- ZSCAN18 (zinc finger and SCAN domain containing 18)

Down-regulated or lower (77):
- AK4 (adenylate kinase 4)
- ALDOC (aldolase, fructose-bisphosphate C)
- ANP32E (acidic nuclear phosphoprotein 32 family member E)
- ATP1B1 (ATPase Na+/K+ transporting subunit beta 1)
- AURKA (aurora kinase A)
- CA2 (carbonic anhydrase 2)
- CCNA2 (cyclin A2)
- CCND3 (cyclin D3)
- CCNE2 (cyclin E2)
- CD44 (CD44 molecule (IN blood group))
- CDC25A (cell division cycle 25A)
- CDC42 (cell division cycle 42)
- CDC6 (cell division cycle 6)
- CDK1 (cyclin dependent kinase 1)
- CLU (clusterin)
- COX17 (cytochrome c oxidase copper chaperone COX17)
- CSRP2 (cysteine and glycine rich protein 2)
- CSTA (cystatin A)
- CTSZ (cathepsin Z)
- DDIT4 (DNA damage inducible transcript 4)
- DEFB1 (defensin beta 1)
- DLGAP5 (DLG associated protein 5)
- ENPP2 (ectonucleotide pyrophosphatase/phosphodiesterase 2)
- FEN1 (flap structure-specific endonuclease 1)
- FGFR3 (fibroblast growth factor receptor 3)
- GAS1 (growth arrest specific 1)
- GINS1 (GINS complex subunit 1)
- GJA1 (gap junction protein alpha 1)
- GLIPR1 (GLI pathogenesis related 1)
- H2AX (H2A.X variant histone)
- HMGCS1 (3-hydroxy-3-methylglutaryl-CoA synthase 1)
- HSPA1A (heat shock protein family A (Hsp70) member 1A)
- IDI1 (isopentenyl-diphosphate delta isomerase 1)
- ITGAE (integrin subunit alpha E)
- KIF20A (kinesin family member 20A)
- LCN2 (lipocalin 2)
- LMNB1 (lamin B1)
- LMO2 (LIM domain only 2)
- LSM1 (LSM1 homolog, mRNA degradation associated)
- LTF (lactotransferrin)
- MAP1A (microtubule associated protein 1A)
- MCM10 (minichromosome maintenance 10 replication initiation factor)
- MEIS2 (Meis homeobox 2)
- MSX1 (msh homeobox 1)
- MYBL2 (MYB proto-oncogene like 2)
- MYCBP (MYC binding protein)
- NAV3 (neuron navigator 3)
- NNMT (nicotinamide N-methyltransferase)
- NRGN (neurogranin)
- NUAK1 (NUAK family kinase 1)
- NUSAP1 (nucleolar and spindle associated protein 1)
- PDZK1 (PDZ domain containing 1)
- PLOD2 (procollagen-lysine,2-oxoglutarate 5-dioxygenase 2)
- PODXL (podocalyxin like)
- POLE2 (DNA polymerase epsilon 2, accessory subunit)
- PTGDS (prostaglandin D2 synthase)
- RAD51C (RAD51 paralog C)
- RBX1 (ring-box 1)
- RGS2 (regulator of G protein signaling 2)
- RHOB (ras homolog family member B)
- RRM2 (ribonucleotide reductase regulatory subunit M2)
- S100A9 (S100 calcium binding protein A9)
- SELENOP (selenoprotein P)
- SERPINA3 (serpin family A member 3)
- SERPINH1 (serpin family H member 1)
- SKP2 (S-phase kinase associated protein 2)
- SLC1A3 (solute carrier family 1 member 3)
- SNRPG (small nuclear ribonucleoprotein polypeptide G)
- SPARCL1 (SPARC like 1)
- TACSTD2 (tumor associated calcium signal transducer 2)
- TIAM1 (TIAM Rac1 associated GEF 1)
- TMSB15A (thymosin beta 15A)
- TPM4 (tropomyosin 4)
- TSPAN13 (tetraspanin 13)
- TUBB2A (tubulin beta 2A class IIa)
- TUBB6 (tubulin beta 6 class V)
- TUBG1 (tubulin gamma 1)
